Organism: Homo sapiens
Source: Harmonizome dataset NIBR DRUG-seq U2OS MoA Box Gene Expression Profiles
Set type: drug perturbation
Association: gene-drug perturbation associations by differential expression of gene following drug perturbation
Measurement: gene expression by RNA-seq

Increased expression (40):
KRT81 RHOG NDUFAF8 PSMB3 TMEM147 LSM7 RPS18 GADD45GIP1 TSPO EIF4EBP1 FAU MRPL13 DPM3 TRMT112 NDUFS4 SNU13 NDUFS7 NME1 PSMA7 M6PR RPL28 MAPK12 PFN1 COX6B1 SNRPD2
BLVRB ZNF740 C11orf24 YWHAB RPS27 CD63 RNF181 UPP1 CDC20 MT2A TNFAIP8 IL18 ATP5ME PSMD12 APRT

Decreased expression (10):
- POTEF (POTE ankyrin domain family member F)
- SPARC (secreted protein acidic and cysteine rich)
- GOLT1A (golgi transport 1A)
- TFG (trafficking from ER to golgi regulator)
- UBA2 (ubiquitin like modifier activating enzyme 2)
- UHRF1 (ubiquitin like with PHD and ring finger domains 1)
- MORN4 (MORN repeat containing 4)
- CLU (clusterin)
- TMEM45A (transmembrane protein 45A)
- ATP6AP1 (ATPase H+ transporting accessory protein 1)

Set: CB-29-KG96_10uM
Dose=10uM (Novartis)
